Organism: Mus musculus
Source: Enrichr library RNAseq Automatic GEO Signatures Mouse
Set type: genes differentially expressed between conditions of a GEO RNA-seq study

Up-regulated or higher (250):
Tmem117 Htatip2 Tmem163 Scoc 1110032F04Rik Slit2 Josd2 Spink8 Pkd1l1 Aqp4 Sim1 Rras Ca14 Ranbp3l Insrr Cnbd2 Cpb2 Phyhipl Plcd3 Col26a1 Ldha Rhbg Lrrk1 Smim5 Akr1c18
Serpina1a Fut2 Sim2 Chac2 Slc26a11 Dio1 Saxo2 Saa1 Gas2 Mcoln3 A930033H14Rik Tars3 Slc16a5 Kcnip4 Trim72 Ugt2b34 Sult2b1 Capn5 Gvin-ps3 Mogat2 Upk3b Dkk3 Cav1 Stard4 Lamc2
Scd1 Scg5 Scnn1b Bcat2 Ush1c Trim30d Gipc2 Adamts5 Agxt2 Gm6710 Plet1 Irf3 Sergef Gm8675 Pdk1 Pitpnm3 Klk1 Slc9d1 Tfrc Tmem178 Nucb2 Fxyd4 Nat8f1 Srebf1 Ttc23
Me3 Cldn16 Kctd2 Scnn1g Islr2 Dsg2 Cdc50b Sort1 Ugt1a10 Slc51b Mpzl2 Evpl Clcnkb Atp6v1b1 Krt7 Slc25a48 Adra1b Trim5 Afm Rnf152 Cav2 Hoxa9 Ehf Hgsnat Lypla1
Slc67a2 Aqp3 Nomo1 Emc10 Cep85 Hoxb9 Nbea Dab1 Tm2d3 Hebp1 Pex39 Erln Serpina1d Sowaha Tmem45b Hmcn1 mt-Nd3 Pgrmc1 Snx31 Tmt1a2 Chmp6 Asb11 Fam169b Igfbp2 Cd59a
Tenm4 Ap2a1 Serpinb1a Gm14308 Col11a1 Pold1 Ugt1a6a Garin5a Slc45a3 Dcst1 Fndc1 Enah Kcnq1 Pik3c2a Cd300ld5 Atp4a Fam171b Gm4294 Cyp4f39 Akr1c19 Kcnj11 Dpm1 Il17re Afap1l1 Gvin1
Trim12a Gjb6 Spock3 Gabrg3 Ramac Slc14a1 Spsb4 Scnn1a Chd9 Sgk2 Apoa4 Fuz Rps2-ps13 Aqp6 Scube3 Fam25a Coch Vill Prlr Gvin3 Trim30b Sucnr1 Odad1 1700028J19Rik Chsy1
Avpr2 Rpl9-ps4 Pycard Apela Btc Trim34a Zdhhc13 Myo7a Tph1 Pgpep1l Fancf Mrpl48 Slc7a12 Hoxd9 Aamdc Bsnd Adrb1 Foxq1 Uevld Cdo1 Ftl1 Wscd2 Arhgap24 Fan1 Aqp11
Rpl17-ps8 Defb1 Atp6v1c2 Fitm1 Hps5 Cxcl12 Ndufc2 Irx1 Hdac1-ps Vwa1 Adgra1 Hif1a Hsd17b14 Acsl3 Mal Pxmp2 Tldc2 Mpped2 Kcne1 Scd2 Fam20b Mcee Ildr1 Entpd8 Gys1
Gdpd3 Dynlt1b Apoo-ps Mb Plch2 Asb7 Cds1 Fgfr4 Ckmt1 Hsf2bp Hsd11b2 Bche Rnf128 Akt1s1 Tmem169 Ttr Rhcg Ovol1 Miga1 Pfn2 Fcgrt Fah Auh Slc26a4 Slc28a1

Down-regulated or lower (250):
5730507C01Rik, Abcb1b, AC125149.3, Ccr10, Adamtsl3, Aen, Angptl4, Arhgap26, Art2a, Atn1, Baz1a, C1qtnf1, C4b, Ca11, Cadm1, Cd28, Cd300e, Cd300ld4, Cd3d, Cd3e, Cd3g, Cd96, Cdkn1a, Ces2e, Cfap65,
Cfp, Chrna7, Clec18a, Ccr4, Col12a1, Cpe, Cpt1c, Cxcr3, Cxcr4, Cxcr5, Cybrd1, Cyp4a12b, Dhdh, Dpp7, Eda2r, Eif4a3l1, Entrep2, Ephx1, Fam78a, Fbn2, Filip1l, Ftcd, Ftl1-ps1, Ftl1-ps2, Ftl2-ps,
Gabra3, Gc, Gbp10, Gbp7, Gcnt4, Gdf3, Gimap3, Gimap7, Glipr1, Gm11478, Gm12164, Gm12250, Gm13365, Gm14121, Gm15580, Gm15603, Gm20521, Gm43302, Gm4841, Gm5254, Gm5576, Gm5987, Gm6394, Gpr174, Grin2d,
Gvin-ps6, Gvin2, Gvin5, Gzmk, Hapln3, Hcst, Hpx, Hr, Iapp, Idh2, Igha, Ighg1, Ighg2c, Ighv1-14, Ighv1-18, Ighv1-19, Ighv1-26, Ighv1-34, Ighv1-42, Ighv1-53, Ighv1-55, Ighv1-64, Ighv1-66, Ighv1-72, Ighv1-76,
Ighv1-81, Ighv1-9, Ighv3-6, Ighv8-8, Ighv9-3, Igkc, Igkv1-110, Igkv1-117, Igkv1-135, Igkv10-96, Igkv12-41, Igkv12-44, Igkv12-46, Igkv13-85, Igkv14-111, Igkv15-103, Igkv16-104, Igkv2-109, Igkv2-137, Igkv3-12, Igkv4-53, Igkv4-57, Igkv4-68, Igkv4-72, Igkv4-74,
Igkv4-91, Igkv5-39, Igkv5-43, Igkv6-13, Igkv6-15, Igkv6-17, Igkv6-23, Igkv6-25, Igkv8-24, Igkv8-27, Igkv8-30, Igkv9-120, Iglc1, Iglc2, Iglv1, Igtp, Iigp1, Ikzf3, Il12b, Il7r, Inka2, Itga10, Itk, Jchain, Kat8,
Kcnj14, Kcnn4, Klk1b27, Klk1b9, Klrb1b, Lat, Lax1, Lck, Ltb, Ly6c2, Lyz1, Man2a2, Mefv, Mgmt, Mical2, Mmp3, Mrpl48-ps, Ms4a4b, Mzb1, Ndn, Ngrn, Nosip, Npr3, Nr4a3, Nwd2,
Olfml1, P4ha3, Padi2, Parp14, Pcdha9, Pcdhgb8, Pdcd1, Phlda3, Piezo2, Pla2g12b, Plekhb1, Plekho1, Pou2af1, Psd4, Psrc1, Pstpip1, Ptpn7, Rbp1, Rgs14, Rgs4, Rhod, Rnf180, Rnf183, RP23-434H18.4, Rps11-ps5,
Rps13-ps1, Scimp, Scn2b, Septin1, Serpina1b, Serpina3g, Sesn2, Sh2d2a, Sit1, Skil, Slamf7, Slc17a4, Slc17a7, Slc6a16, Slpi, Smpdl3b, Snrpn, Spn, Stat4, Stk17b, Sulf2, Synm, Tacc2, Tead2, Tent5a,
Tgtp1, Tgtp2, Themis, Tifa, Timd2, Tmc8, Tmem43, Tnfrsf25, Tnfsf11, Trbc1, Trbc2, Treml4, Trim12c, Trim30c, Trim34b, Trp53inp1, Tsg101-ps, Tubgcp5, Ubash3a, Ucp2, Vgll3, Whamm, Zfp473, Zfp512, Zfp600

Set: Dickkopf-3 Unilateral Ureteral Obstruction GSE75925 1
Study: GSE75925
